Gene list: CPC004 MCF7 6H-brazilin-10.0
Species: Homo sapiens
Database: Enrichr library LINCS L1000 Chem Pert
Set type: genes differentially expressed after treatment with a drug or compound
Resource: https://clue.io/

Up-regulated or higher (43):
STIMATE, SLC27A3, BLNK, MAIP1, TRIM13, ASRGL1, CDC42EP1, ZNF586, USP14, ANKRD12, HEMK1, ALDOB, AURKA, EP300, MBNL2, CDHR1, GAP43, TRPM3, ARHGAP15, CCL25, GJB5, FBXL6, HSP90B1, AKT3, MELK,
AMZ2, ADSL, ARL4C, CLN3, HSPH1, ERLIN1, C2CD5, DEXI, CD81, APBA1, DNAH9, ADH5, PTK2B, TMEM258, REX1BD, ARHGEF16, DICER1, GATA3

Down-regulated or lower (41):
ALDH9A1, ALDOA, ALOX5AP, ANO10, API5, ARID5B, ATP2B2, ATXN2L, BCL6, BEX4, CCDC33, CCDC40, CLEC1B, CLEC2B, CNOT4, GRIN1, ICAM2, IFT74, ITCH, JMJD7, KAT8, KIAA0319L, LHCGR, MLN, NPAS2,
PLEKHH3, PNLIPRP2, RAB11B, SHTN1, SNTB2, SYNRG, WNT7A, WSB2, YRDC, ZNF839, ZNF84, ZNRF4, ZSCAN12, ZSCAN16, ZYX, ZZEF1
